Organism: Homo sapiens
Source: Harmonizome dataset Carcinogenome Chemical Perturbation Carcinogenicity Signatures
Set type: small molecule perturbation
Association: gene-small molecule perturbation associations by differential expression of gene following small molecule perturbation
Measurement: gene expression by L1000 assay

Increased expression (30):
PHKG2, MYLK, CBR3, CSK, TIAM1, TXNL4B, CXCL2, PACSIN3, LCN2, HERC6, SYNE2, DYNLT3, CHAC1, DRAP1, PRR15L, EVL, AGL, E2F2, PTK2, FZD7, GPATCH8, SHMT1, MMP1, KIF20A, SIRT3,
GATA3, SEMA4D, PLS1, TBP, RNF40

Decreased expression (28):
ST6GALNAC2, CCNB2, HSD17B11, CCNB1, DNM1L, PPP2R3C, TM9SF2, SLC7A5, ZW10, ZNF586, TRIB3, TARBP1, IARS2, VAT1, ISOC1, RNF167, UGDH, URGCP, MAPK13, HMGCS1, SNX11, GLOD4, DUSP11, CNDP2, LSM5,
ADI1, GNA11, TLCD3A

Gene set: CRCGN012_HEPG2_24H:E15
cyclohexanone 10.4 um perturbation at 24 h in HEPG2 (Carcinogenome)
